6hr phenytoin
Rattus norvegicus, Enrichr library TG GATES 2020

Set type: genes differentially expressed in rat or human cells and tissues after a compound
Resource: https://toxico.nibiohn.go.jp/english/

Genes (86):
Hsd17b7 Gclc Alas2 Sds Aass Thoc5 Bmf Vav2 Otub2 Fmo3 Hmgcs1 Gpcpd1 Rbl1 Wipf1 Akr1c1 Cyp26a1 Hes6 Tinf2 Alas1 Kcng2 Dipk2a Cnn3 Clec4a2 Ndufaf4 Tpsab1
Acat2 Slc13a4 Retreg1 Msmo1 Irf1 Ddx60 Ssx2ip Uri1 Tcf7l2 Nfe2 Gstp3 Idi1 St3gal1 Igtp Ltbp1 Mrpl50 Ms4a6a Akr1c19 RT1-Db1 Plxna2 Tsc22d1 LOC102554026 Clca2 Pigo Ripk4
Tgm2 Rab32 Jam2 Ccna2 C18h18orf54 Cyp26b1 Dynlt3 Itgal Fdps Asrgl1 IFI211 Slc43a1 Gbp2 Id2 Clcn6 Samd9l2 Rell1 Gls Gbp7 LOC100911030 Snrnp48 Flii Serpinb9 Abca1 Trmt6
Pfkfb1 Rrp7a Ecscr LOC102546992 Pcsk9 Ugt2b Rapgef4 Tuba4a Stbd1 Dhcr7 Xiap
